TWIST1 OE MOUSE GSE50002 CREEDSID GENE 1075 UP
Mus musculus (genes given as human orthologs), ChEA3 benchmark signatures

Content: genes that go up after a single transcription factor is knocked out, knocked down or overexpressed (GEO study)

Genes (338):
ABCD1 ABHD4 ACOT2 ACP6 ADAMTS9 ADGRF5 ADHFE1 AGTR1 AKAP7 ALDH2 AP5M1 APOBEC1 APOF AQP11 ARFGAP3 ARHGAP18 ARHGAP29 ARHGEF12 ARL10 ASB7 ASL ATF3 ATG4C ATP6AP2 B4GALT3
BBS4 BET1 BHLHA15 BNIP3 BNIP3L BTG2 CALCOCO1 CAPN5 CARD6 CASP12 CASTOR2 CATSPERD CAVIN2 CCDC18 CCN1 CCNG2 CCPG1 CD109 CD52 CDC14B CDC40 CDC42EP5 CDKN1A CFAP69 CHD6
CHRDL2 CIART CLDN10 CLDN9 CLIP3 CLYBL CMBL COX20 CPAP CPNE3 CREBRF CRIPTO CROT CTH CTNS CTSO CTXN1 CYP39A1 DAPP1 DCAF5 DDIT4 DDR2 DENND5A DGKA DHRS7
DHX40 DNAJC22 DNAL1 DOP1B DUSP1 DUSP6 DYNC2I1 DYNC2LI1 DYRK1B EDA2R EGR1 EGR2 EID1 EID3 EIF2AK2 ELMO1 EPN3 ERBB3 ERO1A ERO1B FAH FAM117B FAM13A FAM171B FBXL20
FFAR4 FGB FKBPL FMO3 FN3KRP FOLH1 FOXN3 FOXO1 GAB1 GADD45A GALM GBP2 GBP7 GCH1 GDPD1 GDPD3 GHR GOLPH3L GPNMB GPR75 GPT2 GSAP GSTM5 GZF1 H1-0
H2BC4 HIBCH HIF3A HINT3 HOXB13 HYLS1 IFI27 IFI44 IFIT2 IFIT3 IFITM3 IFT56 IFT74 IFT80 IL33R INPP1 ITM2B JARID2 JUP KCNE3 KCNIP3 KDM5B KDM7A KHK KIAA1217
KIF3A KLF15 KLHL24 KMT2E LACTB2 LBH LBP LCN2 LGALS3BP LGR4 LIPA LPIN1 LRIG2 LRRC61 LYSMD3 MAF1 MAFF MAP2 MAP3K1 MAPRE2 MBLAC2 MBTD1 MEX3A MFSD6 MIR186
MIR192 MIR19A MME MOK MR1 MYO6 NADK2 NAPB NAPEPLD NBR1 NDRG2 NECTIN2 NEDD9 NEK1 NQO2 NT5E NUCB2 OAS2 ODF2L ORAI3 OVGP1 PARP14 PCMTD2 PDCD4 PDE4A
PDGFRA PDK1 PDK2 PDK3 PFKP PHF21A PIAS1 PIAS3 PITPNC1 PJVK PKP2 PLA2G6 PLAG1 PLCD1 PLEKHA5 PLIN3 PLOD2 POF1B PRKAA2 PRKAR2B PRKRA PROKR1 PROM2 PROSER3 PRSS8
PRXL2C PTGR1 PTGS1 PTPN13 PWWP3B QTMAN RAB2B RAB39B RAB3IL1 RAB6B RABGAP1L RASD1 RASSF4 RB1 RBL2 RBM43 RBPMS REEP6 RFESD RGS11 RHOB RIGI RND3 RNF125 RNF5
RORA RORC RPS19 RPS6KA2 RPS6KA5 RSBN1 RTP4 SAMD9L SCCPDH SEC14L4 SELENBP1 SERINC5 SESN3 SFMBT2 SFT2D2 SFXN4 SGCB SGTB SLC17A5 SLC1A4 SLC27A1 SLC6A9 SLC7A7 SMARCA2 SNORA19
SNORA28 SNORA2B SNORA2C SNORD34 SNORD35A SNORD38A SNORD47 SNORD53 SNORD58B SNORD68 SNORD87 SNX1 SORBS3 SP100 SP140 SPINK8 SPTY2D1 SQOR SRR STAMBP STOM TBC1D8B TCP11L2 TEC TENT5D
TGFB3 THAP2 TLE4 TLR3 TLR4 TMEM170B TMEM67 TMEM71 TNFAIP6 TNFSF10 TRIB1 TRIM14 TRIM23 TRMT61B TSPAN1 TSPYL2 TUBB2B TUT4 TXNDC16 ULK2 USP11 USP18 USP2 VAT1 VEGFA
VEGFB VWA5A XBP1 XPA YPEL2 YPEL3 YPEL5 ZBTB8B ZC3H6 ZCCHC24 ZFYVE1 ZFYVE9 ZMYM2
